Gene list: SOX10_KO_GDS3480_257_rat_Schwannoma cell line
Species: Rattus norvegicus (genes given as human orthologs)
Database: Harmonizome dataset GEO Signatures of Differentially Expressed Genes for Gene Perturbations
Study: GDS3480
Link: http://www.ncbi.nlm.nih.gov/geo/query/acc.cgi?acc=GDS3480
Set type: gene perturbation
Association: gene-gene associations by differential expression of gene A following perturbation of gene B
Measurement: gene expression by microarray

Increased expression (213):
AAMP, AASS, ABCC9, ABCG2, ABHD10, ADAT3, ADCY9, ADH5, AEBP1, AFMID, AGO3, ALAD, ANGPTL6, ARL6IP1, ARRB1, ASAH2, BRINP2, BSG, BZW1, C1GALT1, CABS1, CAPN8, CAPRIN2, CAV3, CDC23,
CDON, CEP97, CHCHD4, CHD7, CHST2, CNIH2, COL5A1, CST6, DCLK3, DFFB, DGKB, DLK2, DMGDH, DNAI7, DNASE1, DOP1B, DUS2, EHD2, EIF2B3, EML1, FABP12, FAM219A, FBXL20, FBXO41, FBXO46,
FBXW4, FMN1, FTSJ3, GABRA5, GAD2, GAST, GJB6, GNAT2, GPLD1, GPRC5C, GPSM3, GRB2, GRB7, GSTA3, GUCY1A2, HERC6, HMX1, HOXD1, HSPA5, HSPA8, IDH3A, IFIT1B, IL10RB, IL11, IL1R2,
IL6, IQUB, IRF5, ITGB6, ITIH3, KCNA4, KCNV1, KDM4B, KL, KLF3, KLHL5, KRT7, LDB3, LETMD1, LIN7C, LPL, LPP, LRRC20, MAGED1, MAN1B1, MAP3K19, METTL14, MLPH, MOG, MRFAP1,
MRPL55, MRPS5, MT-CO1, MT-ND3, MTX2, MYL9, MYO1C, MYRIP, NAAA, NALF1, NDUFAF5, NIF3L1, NIPSNAP1, NOB1, NPR1, NR0B1, NRG4, ONECUT2, OXCT1, PAH, PALS2, PANK3, PATJ, PCDHB6, PCED1A,
PF4, PFN1, PHAX, PHKA2, PIAS4, PKIB, PLXDC2, PMPCB, POC5, POU2AF1, PPARA, PPP1R15A, PRDX6, PRELID2, PRG2, PRSS35, PRXL2B, PTH, PUM1, QPCTL, RAB40B, RAB43, RAD52, RADIL, RGS2,
RPLP0, RPS12, RPS15, RRP8, SCARA3, SEMA3A, SEMA3C, SERPINI2, SETD4, SGSM3, SIX1, SLC15A3, SLC18A2, SLC24A1, SLC24A3, SLC25A37, SLC36A1, SLC39A3, SLC7A9, SLIT1, SMAD1, SMC1B, SNRNP40, SNX32, SP4,
SST, STAB1, SUMO2, TCERG1L, TCP1, TDRD1, TECPR1, TGS1, TIMP2, TLK2, TMEM170B, TMEM174, TNFRSF21, TNNT1, TOB1, TPBG, TRIM21, TRIM63, TRMT5, TSEN15, TSHZ3, TSN, UBE2J2, UNC13B, UNC93B1,
VPREB3, WDFY4, WDR55, WDR77, XKR4, XKR8, YRDC, ZDHHC6, ZFP37, ZMYND10, ZNF143, ZNF597, ZNF639

Decreased expression (275):
AARD, ABCA1, ABCB11, ABCC1, ABCD3, ACAD10, ACIN1, ACP3, ACSL6, ADAMTS7, AFAP1L2, AGT, AJAP1, ALAS2, ALDH16A1, ALDH1A1, ALOX5, ALOX5AP, ANKRD27, AQP6, ARMCX1, ARV1, ASIC5, ASRGL1, ASS1,
ATL1, ATP1B3, ATP1B4, ATP6V0C, B3GALT5, B3GAT1, BAAT, BACE2, BCKDK, BMF, BMP3, CABYR, CCK, CCSER2, CD40LG, CD7, CDCA5, CDCA7, CDK12, CDK5RAP3, CETN1, CGREF1, CHDH, CHRM4, CHST10,
CLSTN2, COA8, COL9A1, COL9A3, COQ7, CRYGD, CSGALNACT1, CXCL16, CYB561, CYP21A2, CYTH2, DAO, DHRS7, DNA2, DNAJC4, DUSP8, EARS2, EDC3, EDNRB, EFHC1, EHMT2, ELF3, EMID1, EPS8L3, ERBB3,
ERCC8, EXOC3L4, FA2H, FAM133B, FAM181B, FAS, FEM1C, FGF8, FGG, FXYD4, GABRR3, GALNT14, GAS7, GATAD2B, GDF15, GFRA4, GGT1, GHDC, GHRL, GJB1, GLI2, GNGT2, GPRC5B, GPX6, HACL1,
HADHB, HSD17B11, HTATIP2, HTR2B, IBSP, IDNK, IDO1, IFNK, IFT88, IGSF1, IHH, IL1RN, IMMT, INKA1, INPP5D, INS, INSM2, IQGAP1, ITGAE, ITGB3, IYD, KCNE3, KCNK1, KCNS1, KCNS3,
KLHL40, KLRD1, KRT25, LIG3, LIN7B, LMTK1, LYL1, MACROH2A2, MAST1, MCM9, MEP1A, MGAT5, MIA, MIS12, MMP15, MRAS, MRM2, MRO, MRPL43, MRPS27, NAALAD2, NDE1, NDST2, NGFR, NGRN,
NIM1K, NKAIN3, NKD2, NMB, NPY2R, NR2C2, NSMF, NUDC, OLFML2A, OMG, OSGIN2, PBRM1, PCGF1, PCNX2, PDE6G, PDX1, PDZK1, PHYKPL, PIK3R2, PITPNB, PKHD1L1, PLA2G5, PLAUR, PLCL2, PLP1,
PLRG1, PLXNB2, POPDC3, PPFIBP2, PPP1R1B, PPP1R1C, PRR15L, PRSS46P, PSMD11, PTCD2, PTGES3, PTN, PTPRU, RAB11FIP4, RAB19, RAB38, RAB3A, RAB3C, RAB8A, RASSF9, RBCK1, RCL1, RIIAD1, RNF123, RNMT,
RPH3A, RPL15, RPL38, RPL7, RPL8, RPS19, RSPH1, RUNDC3B, S100B, SAG, SAP25, SCLT1, SCN4A, SCN8A, SDF4, SEC16B, SGTA, SHC4, SIGLEC8, SLC15A2, SLC17A7, SLC25A17, SLC25A38, SLC25A5, SLC36A2,
SLC38A4, SLC7A11, SLC9A1, SLCO1B3, SMIM5, SNCB, SND1, SNRPD2, SNUPN, SOD3, SOSTDC1, SOX10, SPATA13, SPON1, SPRY1, STAT6, STRAP, SUGP1, SUN2, TAFA5, TBX5, TCF21, TENM3, TIFAB, TIGD3,
TIMM9, TMED2, TMEM176A, TMEM52, TNN, TNR, TOR2A, TRNT1, TRPV4, TSHB, TTPA, TXNDC12, TYROBP, UTP14A, VWC2, XPNPEP2, YIPF7, ZBTB9, ZNF213, ZNF346, ZNF410, ZNF519, ZNF521, ZSCAN21, ZUP1
